Organism: Homo sapiens
Source: Harmonizome dataset LINCS L1000 CMAP Signatures of Differentially Expressed Genes for Small Molecules
Set type: small molecule perturbation
Association: gene-small molecule associations by differential expression of gene following small molecule perturbation
Measurement: gene expression by L1000 assay

Increased expression (39):
1060P11.3, AURKA, CADM1, CAV1, CCN1, CCNB2, CDKN1A, CITED2, CX3CR1, DAPK1, DDIT4, DIRAS3, DLC1, DUSP1, EGR3, FERMT2, FLNB, FLRT2, FOXO1, FXR1, H2BC12, H2BC21, KPNA2, MYBL1, PCDH9,
PMAIP1, RNF114, SERPINA3, SFRP1, SHC1, SLC39A14, SLC39A8, SOX9, SPTAN1, TRAM2, TUBB6, WT1, YTHDF1, ZBTB38

Decreased expression (75):
- DCK (deoxycytidine kinase)
- S100A7 (S100 calcium binding protein A7)
- CEACAM6 (CEA cell adhesion molecule 6)
- CTSH (cathepsin H)
- SPRR3 (small proline rich protein 3)
- PCP4 (Purkinje cell protein 4)
- HPGD (15-hydroxyprostaglandin dehydrogenase)
- VAMP8 (vesicle associated membrane protein 8)
- ANXA9 (annexin A9)
- IDH1 (isocitrate dehydrogenase (NADP(+)) 1)
- IFI44L (interferon induced protein 44 like)
- IFI44 (interferon induced protein 44)
- CYP4B1 (cytochrome P450 family 4 subfamily B member 1)
- EFS (embryonal Fyn-associated substrate)
- KRT13 (keratin 13)
- CALML3 (calmodulin like 3)
- HERC6 (HECT and RLD domain containing E3 ubiquitin protein ligase family member 6)
- COL3A1 (collagen type III alpha 1 chain)
- NREP (neuronal regeneration related protein)
- TACSTD2 (tumor associated calcium signal transducer 2)
- CDK1 (cyclin dependent kinase 1)
- HOPX (HOP homeobox)
- KRT23 (keratin 23)
- AKR1C3 (aldo-keto reductase family 1 member C3)
- IFIT1 (interferon induced protein with tetratricopeptide repeats 1)
- MMP7 (matrix metallopeptidase 7)
- IFI6 (interferon alpha inducible protein 6)
- TOPBP1 (DNA topoisomerase II binding protein 1)
- COBLL1 (cordon-bleu WH2 repeat protein like 1)
- PPFIBP2 (PPFIB scaffold protein 2)
- ADIRF (adipogenesis regulatory factor)
- PRKCH (protein kinase C eta)
- PERP (p53 apoptosis effector related to PMP22)
- AKR1C2 (aldo-keto reductase family 1 member C2)
- STEAP1 (STEAP family member 1)
- HMGA2 (high mobility group AT-hook 2)
- CAPG (capping actin protein, gelsolin like)
- IGFBP3 (insulin like growth factor binding protein 3)
- KRT19 (keratin 19)
- TSPAN6 (tetraspanin 6)
- CYP2J2 (cytochrome P450 family 2 subfamily J member 2)
- ISG15 (ISG15 ubiquitin like modifier)
- ANXA4 (annexin A4)
- MLLT11 (MLLT11 transcription factor 7 cofactor)
- UPK1A (uroplakin 1A)
- CSTA (cystatin A)
- UCP2 (uncoupling protein 2)
- MCM2 (minichromosome maintenance complex component 2)
- SERPINB3 (serpin family B member 3)
- IDH2 (isocitrate dehydrogenase (NADP(+)) 2)
- SERPINB4 (serpin family B member 4)
- CEACAM5 (CEA cell adhesion molecule 5)
- RAD51AP1 (RAD51 associated protein 1)
- WFDC2 (WAP four-disulfide core domain 2)
- PLAC8 (placenta associated 8)
- MCM6 (minichromosome maintenance complex component 6)
- SPRR1A (small proline rich protein 1A)
- PCLAF (PCNA clamp associated factor)
- ADGRG6 (adhesion G protein-coupled receptor G6)
- AKR1C1 (aldo-keto reductase family 1 member C1)
- S100P (S100 calcium binding protein P)
- ETV1 (ETS variant transcription factor 1)
- STS (steroid sulfatase)
- EAPP (E2F associated phosphoprotein)
- MCM5 (minichromosome maintenance complex component 5)
- CRABP2 (cellular retinoic acid binding protein 2)
- S100A2 (S100 calcium binding protein A2)
- CCNE2 (cyclin E2)
- PPP1R3C (protein phosphatase 1 regulatory subunit 3C)
- ACTG2 (actin gamma 2, smooth muscle)
- IGLL3P (immunoglobulin lambda like polypeptide 3, pseudogene)
- ALDH1A1 (aldehyde dehydrogenase 1 family member A1)
- S100A4 (S100 calcium binding protein A4)
- FIS1 (fission, mitochondrial 1)
- LUM (lumican)

Set: BRD-K64890080_BI-2536_PC3_24_h_0.04_um
